CPC020 HA1E 6H-BRD-K50234570-10.0
Homo sapiens, Enrichr library LINCS L1000 Chem Pert

Set type: genes differentially expressed after treatment with a drug or compound
Resource: https://clue.io/

Up-regulated or higher (65):
- AAK1 (AP2 associated kinase 1)
- ADCYAP1 (adenylate cyclase activating polypeptide 1)
- ADH5 (alcohol dehydrogenase 5 (class III), chi polypeptide)
- ALDOB (aldolase, fructose-bisphosphate B)
- ANK2 (ankyrin 2)
- AP2S1 (adaptor related protein complex 2 subunit sigma 1)
- APOE (apolipoprotein E)
- ASPN (asporin)
- ASRGL1 (asparaginase and isoaspartyl peptidase 1)
- ATP6V0C (ATPase H+ transporting V0 subunit c)
- BSPRY (B-box and SPRY domain containing)
- CCL25 (C-C motif chemokine ligand 25)
- CEP104 (centrosomal protein 104)
- CEP76 (centrosomal protein 76)
- CFH (complement factor H)
- CPD (carboxypeptidase D)
- CRTC3 (CREB regulated transcription coactivator 3)
- CRY2 (cryptochrome circadian regulator 2)
- CTF1 (cardiotrophin 1)
- CXCL2 (C-X-C motif chemokine ligand 2)
- DICER1 (dicer 1, ribonuclease III)
- DNMT1 (DNA methyltransferase 1)
- DNTTIP2 (deoxynucleotidyltransferase terminal interacting protein 2)
- DOCK6 (dedicator of cytokinesis 6)
- DPM2 (dolichyl-phosphate mannosyltransferase subunit 2, regulatory)
- DTL (denticleless E3 ubiquitin protein ligase adapter)
- EIF4B (eukaryotic translation initiation factor 4B)
- FOXC2 (forkhead box C2)
- FPGS (folylpolyglutamate synthase)
- GYS1 (glycogen synthase 1)
- HSD17B11 (hydroxysteroid 17-beta dehydrogenase 11)
- HSP90B1 (heat shock protein 90 beta family member 1)
- HSPH1 (heat shock protein family H (Hsp110) member 1)
- IGHM (immunoglobulin heavy constant mu)
- IL16 (interleukin 16)
- KCNK5 (potassium two pore domain channel subfamily K member 5)
- KHDRBS1 (KH RNA binding domain containing, signal transduction associated 1)
- KIF5C (kinesin family member 5C)
- KRIT1 (KRIT1 ankyrin repeat containing)
- LDLRAP1 (low density lipoprotein receptor adaptor protein 1)
- MAPRE3 (microtubule associated protein RP/EB family member 3)
- MELK (maternal embryonic leucine zipper kinase)
- NR4A2 (nuclear receptor subfamily 4 group A member 2)
- NREP (neuronal regeneration related protein)
- PAX4 (paired box 4)
- PHGDH (phosphoglycerate dehydrogenase)
- PTK2B (protein tyrosine kinase 2 beta)
- PTMA (prothymosin alpha)
- PTPRC (protein tyrosine phosphatase receptor type C)
- RBM15B (RNA binding motif protein 15B)
- RFC2 (replication factor C subunit 2)
- SASH3 (SAM and SH3 domain containing 3)
- SFRP1 (secreted frizzled related protein 1)
- SMC1A (structural maintenance of chromosomes 1A)
- TFDP1 (transcription factor Dp-1)
- TMEM258 (transmembrane protein 258)
- TRIM13 (tripartite motif containing 13)
- UBE2C (ubiquitin conjugating enzyme E2 C)
- WASHC3 (WASH complex subunit 3)
- XK (X-linked Kx blood group antigen, Kell and VPS13A binding protein)
- ZNF586 (zinc finger protein 586)
- ZNF787 (zinc finger protein 787)
- ZNHIT3 (zinc finger HIT-type containing 3)
- ZNRF4 (zinc and ring finger 4)
- ZP2 (zona pellucida glycoprotein 2)

Down-regulated or lower (50):
ABCE1, ADD3, ADM, AICDA, ALDH3B1, ALDH9A1, ALDOA, ARID5B, B3GALT2, CALM1, CAMK1G, CCL18, CD7, CDK2AP1, CEP135, CFAP298, CHD7, CHRNG, CLEC1B, CREBBP, CRNN, CSPG4, CYP2A7, CYSLTR2, DEPDC5,
DLK2, DRD1, DSCR4, DSP, DYNC1LI2, ELK4, ETHE1, FH, FKBP1A, FZD7, GATA3, H4C4, HBS1L, HCG4, HKDC1, HLA-DMA, IKBKB, KDELR2, KLRC3, PPIL2, PSMD9, REX1BD, SPAG7, TWF2, XBP1
